Organism: Homo sapiens
Source: Enrichr library LINCS L1000 Chem Pert
Set type: genes differentially expressed after treatment with a drug or compound
Resource: https://clue.io/

Up-regulated or higher (73):
IGHM, EP300, TMEM258, PPCDC, PTK2B, HSPH1, CASKIN2, NRG1, KRT4, ASRGL1, FBXO9, IGFBP1, DICER1, ALDOB, MNAT1, RNF34, ARHGAP12, INVS, IL27RA, CCHCR1, LAMA4, KNL1, NPM3, CEP68, CLU,
CD81, ADCYAP1, CLN5, ERLIN1, AP2S1, BSPRY, SLC19A4P, PPAN, C6orf62, THAP11, UBE2C, DTL, CLCNKB, SYNGR3, C2CD5, CCL25, MIA2, CRBN, ENSA, ANKRD12, PMM2, CNMD, GAPDH, KCNMA1, IFNGR1,
RHOV, CDHR1, ITPR1, CAT, EML3, HSP90B1, ADH5, ZNF586, NPM1, NPRL3, ATP5PF, TCERG1, BTNL2, CORO1A, CCND1, NREP, KIF5C, CFH, PHGDH, CLN3, C5, CENPC, RITA1

Down-regulated or lower (31):
CYFIP2, CPNE3, EN1, CPT1A, NALF2, ARHGAP35, EFHD1, FOXG1, GATA3, CARMIL1, ATP8B4, HESX1, LRP10, PTPN1, AMDHD2, EGFR, CBX8, CMPK1, SPDL1, PDE4DIP, PGM1, ARHGAP33, GREB1, ABCD3, IMPDH1,
APPBP2, SMYD3, CDKN2D, BLNK, BLOC1S1, LINC01565

Gene set: CPC008 A375 6H-ncgc00242340-01-10.0
